Set: midodrine-1403
Species: Homo sapiens
Database: Harmonizome dataset CMAP Signatures of Differentially Expressed Genes for Small Molecules
Set type: small molecule perturbation
Association: gene-small molecule associations by differential expression of gene following small molecule perturbation
Measurement: gene expression by microarray

Increased expression (99):
- ABCC1 (ATP binding cassette subfamily C member 1 (ABCC1 blood group))
- ABHD18 (abhydrolase domain containing 18)
- ACP3 (acid phosphatase 3)
- AHI1 (Abelson helper integration site 1)
- APBA2 (amyloid beta precursor protein binding family A member 2)
- ARHGAP32 (Rho GTPase activating protein 32)
- ARIH2 (ariadne RBR E3 ubiquitin protein ligase 2)
- C11orf71 (chromosome 11 open reading frame 71)
- CADM3 (cell adhesion molecule 3)
- CDKN2C (cyclin dependent kinase inhibitor 2C)
- CLIC4 (CLIC family member 4)
- CLIP1 (CAP-Gly domain containing linker protein 1)
- CNOT3 (CCR4-NOT transcription complex subunit 3)
- CPNE3 (copine 3)
- DOC2B (double C2 domain beta)
- E2F4 (E2F transcription factor 4)
- ENG (endoglin)
- EPB41L2 (erythrocyte membrane protein band 4.1 like 2)
- FAM86B1 (family with sequence similarity 86 member B1 (gene/pseudogene))
- FEM1B (fem-1 homolog B)
- GABRB2 (gamma-aminobutyric acid type A receptor subunit beta2)
- GDPD3 (glycerophosphodiester phosphodiesterase domain containing 3)
- GGA1 (golgi associated, gamma adaptin ear containing, ARF binding protein 1)
- GIMAP5 (GTPase, IMAP family member 5)
- GLI3 (GLI family zinc finger 3)
- GPRC5D (G protein-coupled receptor class C group 5 member D)
- GPRIN2 (G protein regulated inducer of neurite outgrowth 2)
- GSK3A (glycogen synthase kinase 3 alpha)
- HFE (homeostatic iron regulator)
- HNF1B (HNF1 homeobox B)
- HTR1B (5-hydroxytryptamine receptor 1B)
- HTT (huntingtin)
- IRF2 (interferon regulatory factor 2)
- KDELR3 (KDEL endoplasmic reticulum protein retention receptor 3)
- LAD1 (ladinin 1)
- LARP4 (La ribonucleoprotein 4)
- LBP (lipopolysaccharide binding protein)
- MAGT1 (magnesium transporter 1)
- MARCKS (myristoylated alanine rich protein kinase C substrate)
- MBTD1 (mbt domain containing 1)
- MED13L (mediator complex subunit 13L)
- MFN1 (mitofusin 1)
- MKRN3 (makorin ring finger protein 3)
- MMP17 (matrix metallopeptidase 17)
- MSH3 (mutS homolog 3)
- MXRA8 (matrix remodeling associated 8)
- NCR2 (natural cytotoxicity triggering receptor 2)
- NEDD4 (NEDD4 E3 ubiquitin protein ligase)
- NMB (neuromedin B)
- NPY (neuropeptide Y)
- NUCB1 (nucleobindin 1)
- OMG (oligodendrocyte myelin glycoprotein)
- PADI2 (peptidyl arginine deiminase 2)
- PCDH17 (protocadherin 17)
- PDCD1 (programmed cell death 1)
- PGC (progastricsin)
- PHLDA3 (pleckstrin homology like domain family A member 3)
- PIGN (phosphatidylinositol glycan anchor biosynthesis class N)
- PIGZ (phosphatidylinositol glycan anchor biosynthesis class Z (Gwada blood group))
- PKNOX2 (PBX/knotted 1 homeobox 2)
- PLCD1 (phospholipase C delta 1)
- PLD2 (phospholipase D2)
- POM121L2 (POM121 transmembrane nucleoporin like 2)
- PRB1 (proline rich protein BstNI subfamily 1)
- PRDM11 (PR/SET domain 11)
- PUS7L (pseudouridine synthase 7 like)
- RABL3 (RAB, member of RAS oncogene family like 3)
- RALGAPA1 (Ral GTPase activating protein catalytic subunit alpha 1)
- RAPGEF3 (Rap guanine nucleotide exchange factor 3)
- RASSF4 (Ras association domain family member 4)
- RETREG1 (reticulophagy regulator 1)
- RHPN1-AS1 (RHPN1 antisense RNA 1)
- ROBO4 (roundabout guidance receptor 4)
- SDC2 (syndecan 2)
- SERBP1 (SERPINE1 mRNA binding protein 1)
- SMG5 (SMG5 nonsense mediated mRNA decay factor)
- SPHK1 (sphingosine kinase 1)
- SRCAP (Snf2 related CREBBP activator protein)
- SSH3 (slingshot protein phosphatase 3)
- SSX2IP (SSX family member 2 interacting protein)
- SUGP1 (SURP and G-patch domain containing 1)
- TBXT (T-box transcription factor T)
- TCAF1 (TRPM8 channel associated factor 1)
- TCL1A (TCL1 family AKT coactivator A)
- TPM3 (tropomyosin 3)
- TRAF3IP3 (TRAF3 interacting protein 3)
- TTLL4 (tubulin tyrosine ligase like 4)
- TUBA4B (tubulin alpha 4b)
- UGDH (UDP-glucose 6-dehydrogenase)
- USF2 (upstream transcription factor 2, c-fos interacting)
- USP2 (ubiquitin specific peptidase 2)
- VPS45 (vacuolar protein sorting 45 homolog)
- WHR1 (winged helix repair factor 1)
- WNT16 (Wnt family member 16)
- WTAP (WT1 associated protein)
- ZKSCAN3 (zinc finger with KRAB and SCAN domains 3)
- ZNF778 (zinc finger protein 778)
- ZNF783 (zinc finger protein 783)
- ZSWIM8 (zinc finger SWIM-type containing 8)

Decreased expression (100):
ADORA3, ANKRA2, ANXA2P2, AP1G1, ATP8B1, BANP, BATF3, BLVRB, C1QTNF1, CASZ1, CATSPERZ, CCNL2, CDKN1A, CEND1, CHAC1, CLDN11, CLPB, CRYBB2P1, DBF4, DDHD2, DEXI, DFFB, DNM1, DPF2, EMC9,
ERCC8, FMO4, FZD2, GEMIN6, GMEB1, GNA12, GRM6, HERC2, HGSNAT, HIVEP3, IER3IP1, IMPDH1, IPPK, IRF7, ISCU, KCTD13, KIFC1, KIZ, KLHL21, LAMTOR2, LCMT1, LENEP, LMAN2L, LRP3, MAPK12,
MED9, MEN1, METRN, MFF, MFSD11, NAP1L4, NCAPH, NHEJ1, NQO2, NUDT1, OSBPL11, PAF1, PDP1, PIGT, PIK3C2B, PIP4K2C, PITPNM1, PLCB3, PNOC, PRKRIP1, RABEPK, RBM41, ROCK2, RORC, RPL13P5,
RPS10P5, SETMAR, SGTA, SLC26A2, SLC7A7, SOD3, SPECC1L, STIL, STXBP1, TCTN2, TIMM10B, TOR4A, TRIM22, TRMU, TST, TTC23, USP32, WWC2, YJU2B, ZBTB48, ZNF14, ZNF180, ZNF250, ZNF35, ZSCAN26
